# STK832240

Organism: Homo sapiens
Source: Enrichr library Proteomics Drug Atlas 2023
Set type: proteins whose abundance changes after treatment with a compound
Resource: https://www.nature.com/articles/s41587-022-01539-0

Up-regulated or higher (147):
ABCB1, ADAM19, ADPRH, ANKRD18B, ANLN, APEX2, ATG101, ATG4B, ATXN1L, B2M, B4GALT2, C2CD3, CBARP, CBFA2T2, CCDC110, CCDC32, CCNA1, CCND3, CCNE1, CCNE2, CDC25B, CDIPT, CDK18, CEP128, CGNL1,
CGRRF1, CHN1, COBL, CRYBG2, CSNK1G3, CTNND2, DGKH, DIXDC1, DOCK4, DUOX1, E2F7, ERICH5, ERN1, ERVK3-1, ESCO2, ETNK2, F13A1, FAM124A, FAM135A, FAM241B, FGF2, FICD, FKBP1A, FKBP4, FMNL1,
GALNT4, GREB1, GSTA1, H2AZ1, HERC6, HEXIM1, HIVEP2, IGFBP3, IGFN1, IGSF8, IL17RB, IQCE, KLHL15, KLHL23, LRP4, MADD, MCTP2, MEAK7, MIS18BP1, MOB3A, MRPL33, MVK, MYADM, MYBL2, NDUFA11,
NDUFAF6, NFE2L1, NOP10, OTC, OTULINL, PARP8, PARPBP, PCLAF, PDLIM5, PLD6, PPP1R14C, PPP3CB, PRKX, PRR5, PSPH, PTDSS1, PTPRD, PXDN, RABAC1, RBBP4, RBMS1, REEP1, REV3L, RFXAP, RNF19B,
RNF5, RPL14, RPL3, RPS14, RPS21, SCAND1, SEC61B, SET, SLC20A1, SLC25A6, SLC3A2, SLC61A1, SMPD1, SMTN, SNX10, SRPK1, STK40, SUMO2, SYN1, TANC2, TCTN2, TET3, TGFB1, THBS2, TMC4,
TMCC3, TMEM64, TOB2, TREX1, TRIM41, TRIM62, TRIP6, TSSC4, TTC38, UBE2E2, USE1, VCPKMT, VEZT, VMP1, WDR20, XBP1, ZC3HAV1, ZIC2, ZNF280B, ZNF503, ZNF524, ZNF675

Down-regulated or lower (146):
SEPTIN7, R3HDM2, SLC44A2, APOBEC3F, BORA, OGDHL, RPL36A, TTC31, MAP2K5, DHRS11, PIWIL2, ZNRF1, GNAZ, DENND2D, ABCA12, JDP2, ELF4, ADAMTS14, SUPT7L, SLC25A44, CRIM1, WWOX, TADA2A, RTN4R, ZNF142,
FGD6, ABTB2, TFPI, PREX1, ZNF14, CRADD, NUDT14, SLC17A5, ALKBH2, NMU, RBL2, ANKEF1, ERMARD, DALRD3, PEX2, NF1, FUNDC1, DUSP7, ENPP4, COL14A1, P3H2, ICA1L, ZNF22, FADS1, HMCN1,
ZFP36, MEGF9, ORMDL1, CASZ1, ITPRIPL1, RNASEH2C, CD81, RNF7, IER3IP1, MT1X, IRF5, AGFG2, CILP2, ACTBL2, MFSD6, TMEM134, ZNF440, KIAA0753, DNASE1L1, DYNC2LI1, ATP6V1F, SGTB, PIP5K1C, CNPY2, RELL1,
CASP10, MSH5, PHF1, CYB5D2, GRAMD2B, COA5, TTLL5, KLHDC10, DHRS2, KMT2C, COMMD8, RASSF1, SPAG17, ACTR3B, ADM, CYP24A1, TAF9B, GRAMD4, TRAPPC2, ASAP3, FDFT1, MCOLN1, EPHX4, PRX, CDKN1B,
GABPB2, CPE, TBC1D22B, COX11, NCOR1, GLRX5, ELF3, ZNF669, MSRB2, S100A2, ZNF564, LMO4, ZNF691, SERINC5, PVR, RPP21, FRMPD1, ABRACL, SOX13, EIF4EBP2, NDFIP1, ZNF91, PLEKHN1, PTK6, SLC30A3,
ARL6IP6, CDC14A, TDG, LMLN, C1D, ABCD1, GTF2A1, STARD3, UCK1, SEPTIN5, COQ7, TMEM161B, DDX60L, PHLPP2, PAH, DEPTOR, TSPAN31, MAGEB1, FTL, DTD2, NHP2
